# GSE144796 1 V 0 LINAGLIPTIN MOUSE

Organism: Mus musculus
Source: Enrichr library RummaGEO DrugPerturbations 2025
Set type: genes differentially expressed after treatment with a drug or compound
Resource: https://rummageo.com/

Up-regulated or higher (458):
Ctsd, Tnip1, Ostn, Urm1, Ppme1, Mrps12, Eif4ebp1, Ppp6r1, Vipas39, Zfp553, Ap2b1, Akt2, Ddx24, Trappc12, Hs1bp3, Atp6v0d1, Dapk3, Slc12a4, Kat7, Osbpl5, Gnpda1, Clcn7, Cd151, Rps10, Cd5l,
Htra2, Nosip, St3gal2, Ubxn10, Gtpbp1, Slc35h1, Slc39a7, Wwp2, Tcta, Psmg4, Atg4b, Ppp2r5d, Srxn1, Mrpl38, Phb2, Gart, Ghdc, Blnk, Chtf8, Wsb2, Sqstm1, Commd5, Tdrp, Yipf3, Ptrh1,
Dhx37, Tbrg4, Mrto4, Hexa, Trappc5, Carm1, Etfb, Zc3h3, Exosc10, Urgcp, Bcar1, Ccdc71, Napa, Hspb1, Traf2, Lsm10, Wdr45b, Zfand3, Cltb, Ascc2, Aldh2, Atp6v0a1, Akt1, Ubqln4, Map3k14,
Map2k3, RHCE, Naa80, Clptm1, Mrpl58, Rnf25, Ndufaf3, Bri3, Eif3h, Tln1, Prkag1, Zbtb17, Slc9a8, Plin3, Mrps18a, Hmgcs2, Snrpa, Poldip3, Dnajc4, Mcrip2, Rhoa, Raver1, Lin37, Meltf, Banf1,
Map1lc3b, Cdpf1, Plekhb2, Det1, Zfp335, Sik3, Kifc3, Anapc7, Samd4b, Fbxo7, Hgs, Pes1, Polr2e, Otub1, Cds1, Isca2, Sphk2, Gss, Aprt, Vps37b, Gpc1, Marchf2, Wdr55, Chid1, Slc11a2,
Grwd1, Nip7, Cryab, Pwp2, Csnk1d, Rnf121, Meis3, Snx15, Slc15a4, Rasd1, Cyb561d2, Phrf1, Smyd5, Stard3, Mknk2, Jpt1, Lman2, Gemin5, Arf1, Drg2, U2af1l4, Snta1, Pcp4l1, Actr1a, Coq4,
Ddb1, Pycr3, Thap4, Scamp4, Dph1, Xirp1, Vps25, Slc66a2, Aar2, Ube2m, Mark2, Med9, Eif3l, Cdh22, Eef2, Ccdc124, Atp6v1f, Zswim4, Apoc1, Szrd1, Puf60, Slc25a20, Hdac6, Dglucy, Cad,
Myo1c, Arl6ip5, Rptor, Rbm19, Prpsap1, Ddx31, Elp3, Gabarapl2, Prmt7, Dym, Gabarapl1, Cxxc1, Katnb1, Sapcd2, Stx8, Capns1, Stat6, Slc35a4, Ech1, Gpr108, Tgm2, KIAA0930, Tmem242, Ubiad1, Eral1,
Sord, Phb1, Cog1, Ncdn, Idh3g, Ap1m1, Gps1, Parp3, Fbxw8, Washc1, Slc25a38, Tns1, Sirt2, Psat1, Tom1, Plpp2, Supt3, Akr1a1, Tmcc2, Nup214, Fhip1b, Ephx2, Psmd4, Prdx5, Eif5a,
Bckdk, Aldoa, Tle3, Diablo, Nagk, Uba1, Prmt5, Degs1, Psme3, Hsd17b10, Por, Retreg3, Cidea, Smurf1, Rdm1, Uck1, Anxa6, Ciapin1, Gaa, Apex1, Lemd2, Tmem214, Vac14, Clpp, Wbp2,
Cops8, Usp4, Fabp3, Iscu, Nkain1, Mboat7, Zfp592, Gosr2, Naxe, Sf3b4, Cstf1, Ush1g, Txn2, Acot7, Slc27a1, Chmp1a, Atp6v0c, Cd68, Slc10a3, Trim54, Mreg, Comt, Pglyrp2, Cgref1, Tomm5,
Mybbp1a, Bop1, Kdelr1, Immp2l, Sf3a1, Acaa2, Med15, Zwint, Fzr1, Inppl1, Grina, Suds3, Plekhm1, Ints15, Slc48a1, Manbal, Qsox1, Rnase1, Cacnb1, Robo3, Fah, Map1s, Sars1, Hspb8, Echdc3,
Zdhhc9, Smap2, Cish, Mfge8, Tmbim1, Rrp36, Adissp, Atp6v1b2, Igsf21, Arhgdia, Gata4, Rftn1, Nsmce1, Wdr1, Slc37a4, Ahcy, Wdr18, B3gat3, Chrdl2, H6pd, Arhgdig, Trip6, Aqp8, Umps, Abhd4,
Ptpru, Psen1, Dhrs3, Plxnb2, Tatdn2, Ppie, Eefsec, Flii, Slc25a39, Gfus, Sdhaf1, Taf1c, Lrrc41, Mapkapk2, Pebp1, Rusc2, Tubb6, Nif3l1, Sf3a2, Dcaf15, Ube2z, Abcf2, Senp3, Cct7, Chmp6,
Sod1, Tmem43, Pdcd1lg2, Ncoa5, Asphd2, Apbb1, Ptpn23, Yif1a, Drg1, Wdr83os, Dhdds, Ak2, Adrm1, Ubl7, Ap2m1, Slc25a44, Commd9, Capzb, Alg3, Vps18, Vps8, Nploc4, Crtc1, Pttg1ip, Angpt4,
Hcfc1r1, Rnf126, Bysl, Psmb10, Prpf31, Khsrp, Tmem205, Btbd2, Fcgrt, Ctsb, Hmga1, Slc35f6, Lamtor1, Gemin4, Aup1, Evc2, Cep170b, Ube2g2, Asb6, Gabarap, Arl2, Bsg, Ctdsp1, Rtcb, Fosl1,
Dnajb2, Gpx4, Des, Sgta, Rrp9, Znrd2, Elp5, Rbbp4, Vps11, Vit, Cops7a, Rab11fip5, Ndufa7, Trappc3, Gns, Eif3b, Tpi1, Cd99l2, Osgin1, Mindy1, Pex14, Polr1b, Tsen54, Arpc1a, Fggy,
Pycr1, Jrk, Mrps18b, IFI27L2, Map1lc3a, Nfkb2, Pef1, Flywch1, Sod3, Pnkp, Zc3h12a, St6galnac4, Psmb6, Psmf1, Cebpa, Tmed1, Rae1, Atxn10, Nup62, Zfp787, Dnajb12, Arhgap10, Aldob, Ube2v1, Kars1,
Bag6, Pgap6, Ap3d1, Lman2l, Heatr6, Sumo3, Tmem129, Ighmbp2

Down-regulated or lower (344):
Crebzf, Prdm1, Topbp1, Mospd2, Nectin3, Xiap, Purg, Mfsd2b, Mcam, Kcna4, Uaca, Tmcc3, Lratd2, Rnf144a, Tbc1d9, Adgrf5, Gmcl1, Rmdn2, Adss2, Scml2, Tceal8, Plcl1, Kdr, Iqsec3, Exoc5,
Ccdc85a, Fam193b, Cnot6, Hnf4g, Sh3bgrl, Mdm4, Cyyr1, Itga1, Secisbp2l, Arid4a, Gng3, Spaca6, Eif2ak2, Slc38a1, Sclt1, Tcf7l2, Nrep, Hltf, Sanbr, Nemf, Pcdh17, Prkcg, Pan3, Pus10, Washc4,
Rassf9, Dgke, Bclaf3, Aplnr, Cd38, Pkn1, ZNF292, Parp14, Cers4, Smchd1, Dgkh, Aqp4, Nrp1, Nfib, Ift88, Zmat1, Cep192, Tnfsf10, Pcdh12, Snx25, Plekhg1, Yipf6, Odf2l, Casp8ap2, Apln,
Man1a2, Smc1a, Tbx3, Luc7l3, Aggf1, Mcf2l, Mei4, Hmgcs1, Filip1l, Atrx, Rnf6, Hpgds, Itga6, Zscan30, Hnrnpm, Mybl1, Dock4, Tmod3, Zfp366, Pdgfd, Nup58, Tnfsf13b, Rbm46, Pik3r3, Fnbp1l,
Cdk17, Lpar4, Fgl2, Ccdc82, Vps54, Lin7a, Tcim, Tpr, Alkbh8, Sparcl1, Ccnc, Fcmr, Itgae, Palmd, Ptbp3, Upf3b, Sema6d, Rbms1, Fut8, B3gat2, Mtf2, Atp8b1, Ffar1, Tgfbr1, Dsel,
Cd19, Snrk, Sltm, Erg, Clec1a, Lrfn5, Trim56, Nasp, Pnn, Prrg1, Ttc14, Rasgrp3, G3bp2, Swap70, Adam17, Fam78b, Acap2, Smc6, Gabpb2, Nipbl, Casp3, Nlk, Cd2ap, Ccdc25, Kit,
Postn, Herc6, Prex2, She, Adamts9, Arhgap18, Ccdc88a, Dek, Ogfrl1, Nap1l1, Jag2, Dzip3, Slc38a4, Rgs5, Ints6l, Trim6, Cd46, Myef2, Cdkn1b, Carf, Tmem47, Plp1, Prpf39, Rflnb, Col7a1,
Rp2, Fzd4, Unc13b, Slc16a4, Ccnyl1, Tubgcp5, Inka2, Jak2, Cep70, Igip, Tfpi, Tsga10, Ebf4, Larp7, Cspp1, Angpt2, Phf10, Trim24, Gprasp1, Cav2, Htatsf1, Ccnl2, Akt3, Armcx3, Trmt13,
Pnisr, Cetn3, Cacna1d, Armcx1, Adam9, Phf14, Myo6, Smc4, Gpr22, Trp53inp1, Ccdc63, Ubash3a, Ercc6, Krit1, Fcho2, Pcdh18, Smc3, Taf13, Pds5b, Zc3h11a, Lrrc55, Slitrk4, Tmx3, Clec9a, Esm1,
Cd93, Cfap54, Pbrm1, Pkd2, Srsf5, Nwd1, Myo1b, Casq1, Pik3c2a, Zfp182, Higd1b, Arb2a, Fabp4, Dach1, Mysm1, Tiparp, Emsy, Rbm39, Paxbp1, Srsf10, Mlf1, Fam76b, Rasa1, Hnrnpa2b1, Adgrl4,
Cwc27, Arrdc3, Btnl9, Inha, Cerkl, Creb1, Braf, Kif20b, Ets1, Mbip, Nav3, Eml4, H1f5, Stard9, Rasa2, Ccnt2, Ccm2l, Kif3a, Dync2h1, Pmepa1, Zdhhc20, Ddx5, Rmi1, Cert1, Tmprss5,
Ushbp1, Ireb2, Tra2a, Srsf1, Efcab8, Shroom4, C2cd4d, Sycp3, Acbd5, Casd1, Aspn, Arhgap29, Ogt, Armcx4, Spag6, Gnai3, Mtcp1, St8sia4, Or51e2, Cdk8, Rsrp1, Sntb2, Xpo1, Htr7, Gcc2,
Ccp110, Sfpq, Zfp354a, Psip1, Sntb1, Pgm2l1, Trim2, Ift74, Arglu1, Hpse2, Mertk, Cnksr3, Hnrnpdl, Gimap4, Cavin2, Prpf4b, Samd9l, Vsig2, Lhcgr, Lpar6, Plcb4, Stx16, Haus3, Serpini1, Gimap8,
Scn3a, Scai, Bhmt, Fra10ac1, Strbp, Anks4b, Zup1, BOD1L1, Msh3, Cfap96, Pnpt1, Zc3h15, Nfyb, Tut7, Thoc2, Cep290, Golm2, Ccdc88c, Echdc1

Study: GSE144796
